Organism: Homo sapiens
Source: Harmonizome dataset NIBR DRUG-seq U2OS MoA Box Gene Expression Profiles
Set type: drug perturbation
Association: gene-drug perturbation associations by differential expression of gene following drug perturbation
Measurement: gene expression by RNA-seq

Increased expression (9):
GNG5 ALDH7A1 MYL2 KIAA0319 TRMT112 VIM GPR12 EIF3F TMEM208

Decreased expression (7):
- PAAF1 (proteasomal ATPase associated factor 1)
- ARHGAP10 (Rho GTPase activating protein 10)
- ALAS1 (5'-aminolevulinate synthase 1)
- DCAF8 (DDB1 and CUL4 associated factor 8)
- RNF213 (ring finger protein 213)
- MFSD12 (major facilitator superfamily domain containing 12)
- TBC1D16 (TBC1 domain family member 16)

Gene list: AC-63-OM41_0.01uM
Dose=0.01uM, Dipeptidyl nitrile inhibitor, 26, Cathepsin L Inhibitors targeting CTSV, CTSL3P (Novartis, 44224136)
Link: https://pubchem.ncbi.nlm.nih.gov/compound/44224136
